Set: Kinome throughput shrna kinases high, PMC4627286 (Table1)
Species: Homo sapiens
Database: Enrichr library Table Mining of CRISPR Studies
Study: PMC4627286
Set type: hits from tables of published CRISPR screens

Genes (11):
ALPK2, CRKL, EPHA5, ERBB3, GRK7, LMTK3, MTOR, OBSCN, PAK1, RHEBP1, SGK1
